Set: Fusidic acid_SW 1271
Species: Homo sapiens
Database: Harmonizome dataset Tahoe Therapeutics Tahoe 100M Perturbation Atlas
Description: Fusidic acid perturbation in SW 1271 cell line (Tahoe Therapeutics)
Set type: drug perturbation
Association: gene-drug perturbation associations by differential expression of gene following drug perturbation
Measurement: gene expression by RNA-seq

Increased expression (100):
- FNDC3B (fibronectin type III domain containing 3B)
- PLOD2 (procollagen-lysine,2-oxoglutarate 5-dioxygenase 2)
- SMAD3 (SMAD family member 3)
- DST (dystonin)
- FMNL2 (formin like 2)
- TRIO (trio Rho guanine nucleotide exchange factor)
- IGF2BP2 (insulin like growth factor 2 mRNA binding protein 2)
- HSP90B1 (heat shock protein 90 beta family member 1)
- MACF1 (microtubule actin crosslinking factor 1)
- IGFBP3 (insulin like growth factor binding protein 3)
- PHLDB2 (pleckstrin homology like domain family B member 2)
- HIVEP2 (HIVEP zinc finger 2)
- BIRC3 (baculoviral IAP repeat containing 3)
- PALM2AKAP2 (PALM2 and AKAP2 fusion)
- CAPRIN2 (caprin family member 2)
- GPC5 (glypican 5)
- ANO6 (anoctamin 6)
- ERRFI1 (ERBB receptor feedback inhibitor 1)
- BASP1 (brain abundant membrane attached signal protein 1)
- RNF213 (ring finger protein 213)
- TXNIP (thioredoxin interacting protein)
- FLNB (filamin B)
- ARHGEF12 (Rho guanine nucleotide exchange factor 12)
- CANX (calnexin)
- SPTAN1 (spectrin alpha, non-erythrocytic 1)
- CXCL8 (C-X-C motif chemokine ligand 8)
- ITGB1 (integrin subunit beta 1)
- CEMIP2 (cell migration inducing hyaluronidase 2)
- UACA (uveal autoantigen with coiled-coil domains and ankyrin repeats)
- MYOF (myoferlin)
- BHLHE40 (basic helix-loop-helix family member e40)
- CLIP1 (CAP-Gly domain containing linker protein 1)
- ITPR2 (inositol 1,4,5-trisphosphate receptor type 2)
- FTH1 (ferritin heavy chain 1)
- SEMA4B (semaphorin 4B)
- EGFR (epidermal growth factor receptor)
- ELOF1 (elongation factor 1)
- ACTN1 (actinin alpha 1)
- AKAP12 (A-kinase anchoring protein 12)
- BICD1 (BICD cargo adaptor 1)
- CD55 (CD55 molecule (Cromer blood group))
- ETS1 (ETS proto-oncogene 1, transcription factor)
- SASH1 (SAM and SH3 domain containing 1)
- CEP250 (centrosomal protein 250)
- OGT (O-linked N-acetylglucosamine (GlcNAc) transferase)
- AFDN (afadin, adherens junction formation factor)
- ABTB2 (ankyrin repeat and BTB domain containing 2)
- SDC4 (syndecan 4)
- JMJD1C (jumonji domain containing 1C)
- NEDD4 (NEDD4 E3 ubiquitin protein ligase)
- MYO9A (myosin IXA)
- THSD4 (thrombospondin type 1 domain containing 4)
- NGLY1 (N-glycanase 1)
- ITCH (itchy E3 ubiquitin protein ligase)
- LPP (LIM domain containing preferred translocation partner in lipoma)
- SLC4A7 (solute carrier family 4 member 7)
- FMN1 (formin 1)
- SOD2 (superoxide dismutase 2)
- ANGPTL4 (angiopoietin like 4)
- FN1 (fibronectin 1)
- GFPT1 (glutamine--fructose-6-phosphate transaminase 1)
- NEDD4L (NEDD4 like E3 ubiquitin protein ligase)
- MAP3K5 (mitogen-activated protein kinase kinase kinase 5)
- ASAP1 (ArfGAP with SH3 domain, ankyrin repeat and PH domain 1)
- PARD3 (par-3 family cell polarity regulator)
- ATM (ATM serine/threonine kinase)
- NAMPT (nicotinamide phosphoribosyltransferase)
- ZBTB38 (zinc finger and BTB domain containing 38)
- MBNL2 (muscleblind like splicing regulator 2)
- SLC38A2 (solute carrier family 38 member 2)
- APP (amyloid beta precursor protein)
- MYO9B (myosin IXB)
- ANXA1 (annexin A1)
- TBL1XR1 (TBL1X/Y related 1)
- SVIL (supervillin)
- IRAK2 (interleukin 1 receptor associated kinase 2)
- PAN3 (poly(A) specific ribonuclease subunit PAN3)
- EXT1 (exostosin glycosyltransferase 1)
- NFAT5 (nuclear factor of activated T cells 5)
- ZEB1 (zinc finger E-box binding homeobox 1)
- EEF1A1 (eukaryotic translation elongation factor 1 alpha 1)
- CRIM1 (cysteine rich transmembrane BMP regulator 1)
- GBE1 (1,4-alpha-glucan branching enzyme 1)
- SMYD3 (SET and MYND domain containing 3)
- MYH9 (myosin heavy chain 9)
- LAMB1 (laminin subunit beta 1)
- SH3KBP1 (SH3 domain containing kinase binding protein 1)
- RAD51B (RAD51 paralog B)
- RIN2 (Ras and Rab interactor 2)
- SCD (stearoyl-CoA desaturase)
- ELL2 (elongation factor for RNA polymerase II 2)
- CMIP (c-Maf inducing protein)
- ADAM10 (ADAM metallopeptidase domain 10)
- HDAC9 (histone deacetylase 9)
- DTNA (dystrobrevin alpha)
- UBE2E2 (ubiquitin conjugating enzyme E2 E2)
- ATP13A3 (ATPase 13A3)
- VPS13C (vacuolar protein sorting 13 homolog C)
- ASAP2 (ArfGAP with SH3 domain, ankyrin repeat and PH domain 2)
- CD163L1 (CD163 molecule like 1)

Decreased expression (100):
- GAPDH (glyceraldehyde-3-phosphate dehydrogenase)
- VIM (vimentin)
- PTMA (prothymosin alpha)
- TMSB10 (thymosin beta 10)
- ZNF292 (zinc finger protein 292)
- RPL23 (ribosomal protein L23)
- PABPC1 (poly(A) binding protein cytoplasmic 1)
- GNAS (GNAS complex locus)
- TAF1D (TATA-box binding protein associated factor, RNA polymerase I subunit D)
- HSP90AA1 (heat shock protein 90 alpha family class A member 1)
- NPM1 (nucleophosmin 1)
- CBFA2T2 (CBFA2/RUNX1 partner transcriptional co-repressor 2)
- TOP2A (DNA topoisomerase II alpha)
- ZC3HAV1 (zinc finger CCCH-type containing, antiviral 1)
- POLR2A (RNA polymerase II subunit A)
- IFIT2 (interferon induced protein with tetratricopeptide repeats 2)
- RACK1 (receptor for activated C kinase 1)
- PNISR (PNN interacting serine and arginine rich protein)
- SMC4 (structural maintenance of chromosomes 4)
- CREBRF (CREB3 regulatory factor)
- RBM39 (RNA binding motif protein 39)
- TUBA1B (tubulin alpha 1b)
- DEK (DEK proto-oncogene)
- TUBB4B (tubulin beta 4B class IVb)
- AKAP9 (A-kinase anchoring protein 9)
- NAP1L1 (nucleosome assembly protein 1 like 1)
- H3-3B (H3.3 histone B)
- ATF7IP (activating transcription factor 7 interacting protein)
- SREK1 (splicing regulatory glutamic acid and lysine rich protein 1)
- UBC (ubiquitin C)
- PCBP2 (poly(rC) binding protein 2)
- TAS2R14 (taste 2 receptor member 14)
- ARPC2 (actin related protein 2/3 complex subunit 2)
- PBX3 (PBX homeobox 3)
- GOLGA4 (golgin A4)
- HSPA5 (heat shock protein family A (Hsp70) member 5)
- BIRC6 (baculoviral IAP repeat containing 6)
- RSRC2 (arginine and serine rich coiled-coil 2)
- TRPC4AP (transient receptor potential cation channel subfamily C member 4 associated protein)
- NUCKS1 (nuclear casein kinase and cyclin dependent kinase substrate 1)
- TPX2 (TPX2 microtubule nucleation factor)
- RPL32 (ribosomal protein L32)
- DIAPH3 (diaphanous related formin 3)
- COPB1 (coat protein complex I subunit beta 1)
- RPS13 (ribosomal protein S13)
- RPS20 (ribosomal protein S20)
- ENO2 (enolase 2)
- DDX46 (DEAD-box helicase 46)
- G3BP1 (G3BP stress granule assembly factor 1)
- RPS27 (ribosomal protein S27)
- HSP90AB1 (heat shock protein 90 alpha family class B member 1)
- RAB6A (RAB6A, member RAS oncogene family)
- HMGA1 (high mobility group AT-hook 1)
- EIF1 (eukaryotic translation initiation factor 1)
- UBE2K (ubiquitin conjugating enzyme E2 K)
- CUL5 (cullin 5)
- ARIH1 (ariadne RBR E3 ubiquitin protein ligase 1)
- CTNNA1 (catenin alpha 1)
- RPS12 (ribosomal protein S12)
- EEF2 (eukaryotic translation elongation factor 2)
- TOP1 (DNA topoisomerase I)
- RPL27A (ribosomal protein L27a)
- VDAC1 (voltage dependent anion channel 1)
- CSDE1 (cold shock domain containing E1)
- S100A9 (S100 calcium binding protein A9)
- RPLP1 (ribosomal protein lateral stalk subunit P1)
- RABGAP1 (RAB GTPase activating protein 1)
- RPL35A (ribosomal protein L35a)
- FXR1 (FMR1 autosomal homolog 1)
- RPS8 (ribosomal protein S8)
- RPL9 (ribosomal protein L9)
- EIF4A1 (eukaryotic translation initiation factor 4A1)
- BRD2 (bromodomain containing 2)
- WNK1 (WNK lysine deficient protein kinase 1)
- CCNI (cyclin I)
- FGD6 (FYVE, RhoGEF and PH domain containing 6)
- POTEF (POTE ankyrin domain family member F)
- XRN2 (5'-3' exoribonuclease 2)
- PRRC2B (proline rich coiled-coil 2B)
- RPL35 (ribosomal protein L35)
- WDPCP (WD repeat containing planar cell polarity effector)
- HLA-C (major histocompatibility complex, class I, C)
- CDKAL1 (CDKAL1 threonylcarbamoyladenosine tRNA methylthiotransferase)
- RPL26 (ribosomal protein L26)
- HMGA2 (high mobility group AT-hook 2)
- RPL12 (ribosomal protein L12)
- AP3B1 (adaptor related protein complex 3 subunit beta 1)
- RPS25 (ribosomal protein S25)
- SKP1 (S-phase kinase associated protein 1)
- TRPM7 (transient receptor potential cation channel subfamily M member 7)
- ZNF207 (zinc finger protein 207)
- MBNL1 (muscleblind like splicing regulator 1)
- TPI1 (triosephosphate isomerase 1)
- RPS23 (ribosomal protein S23)
- ZBTB43 (zinc finger and BTB domain containing 43)
- IPO7 (importin 7)
- RRBP1 (ribosome binding protein 1)
- EIF2S2 (eukaryotic translation initiation factor 2 subunit beta)
- HM13 (histocompatibility minor 13)
- RPS6 (ribosomal protein S6)
